# CRCGN013_HEPG2_24H:A14

Organism: Homo sapiens
Source: Harmonizome dataset Carcinogenome Chemical Perturbation Carcinogenicity Signatures
Set type: small molecule perturbation
Association: gene-small molecule perturbation associations by differential expression of gene following small molecule perturbation
Measurement: gene expression by L1000 assay

methyleugenol 20.2 um perturbation at 24 h in HEPG2 (Carcinogenome)

Increased expression (24):
ABCC5, HERC6, PLS1, TREM1, NUDT9, CIAO3, DYRK3, NFATC4, ANO1, GPER1, LCN2, GPATCH8, IKBKE, DIPK1A, UQCR11, EVL, SHB, TCFL5, SFTPB, RETREG3, PIEZO2, DCUN1D4, RBMS3, GREB1L

Decreased expression (18):
- OXA1L (OXA1L mitochondrial inner membrane insertase)
- C2CD5 (C2 calcium dependent domain containing 5)
- PCNA (proliferating cell nuclear antigen)
- TRIB3 (tribbles pseudokinase 3)
- IARS2 (isoleucyl-tRNA synthetase 2, mitochondrial)
- CNDP2 (carnosine dipeptidase 2)
- GDF15 (growth differentiation factor 15)
- ERC2 (ELKS/RAB6-interacting/CAST family member 2)
- EIF5 (eukaryotic translation initiation factor 5)
- EGF (epidermal growth factor)
- EDN1 (endothelin 1)
- FASTKD5 (FASTK mitochondrial RNA regulator 5)
- PKIG (cAMP-dependent protein kinase inhibitor gamma)
- DNAJB6 (DnaJ heat shock protein family (Hsp40) member B6)
- ETV6 (ETS variant transcription factor 6)
- CCP110 (centriolar coiled-coil protein 110)
- SNCB (synuclein beta)
- TBC1D15 (TBC1 domain family member 15)
